Organism: Homo sapiens
Source: CM4AI KOLF21J CRISPRi Gene Perturbation Atlas, Harmonizome

Up-regulated genes (259):
ABCG2, ACLY, ADAMTSL2, AGR3, ALDOA, ALS2CL, AMBRA1, ANAPC11, ANKRD27, ANO5, ANXA13, APPBP2, AQP3, ARID3C, ARL13A, ATP13A2, B3GNT9, BAG4, BBS1, BLOC1S4, BMP3, BRCA1, BTBD19, C1orf87, C8orf74,
CABCOCO1, CABYR, CADPS, CALCA, CAPN14, CARD9, CASS4, CCDC187, CCDC27, CCDC87, CD160, CD164L2, CD27, CD34, CD7, CDH10, CDH26, CDKL4, CDKN2A, CES1, CFAP107, CFAP126, CFAP45, CHRNA10, CHRNB4,
CINP, CISH, CLDN2, CMPK2, CNST, CNTN5, COX6A2, CPHXL2, CRB1, CRYGN, CSNK1G1, CYP2J2, DAAM2, DAO, DBNDD1, DDX53, DEFB107B, DENND11, DIPK2B, DND1, DPPA3, DRICH1, ELN, EMILIN1, ENKUR,
ENTREP2, ERFL, ESR1, ESRRA, FAM186A, FAM228A, FAM3B, FAM78A, FMO5, FOSB, FOXE3, FOXJ1, FOXP4, G0S2, GALNT18, GATA6, GGT5, GIPC3, GNA14, GNRHR, GPI, GSDMA, GSR, GTSE1, H2BW2,
HCAR1, HCRT, HEPH, HEXIM2, HNRNPF, HPSE, IFT140, IGFL3, IL16, IL5, ITGAM, ITGBL1, KCNA3, KCNA6, KCND3, KCNE1, KCNE2, KCNH3, KCNT1, KCP, KLHL35, KLRK1, LGR5, LPAR5, LRP2,
LRRC32, LRRC43, LRRC49, MAB21L3, MAP7D3, MC1R, MICOS10, MMP12, MORC4, MPIG6B, MPL, MPPED2, MTCH2, MTG2, MUC1, MYH13, MYL3, MYO16, MYOCOS, NACA2, NAT2, NAV2, NBEA, NECTIN4, NHLH1,
NKX1-2, NOTCH3, NPPA, NR1I3, NRXN3, OAS3, OLAH, OR14A2, OR2A25, OR2AP1, OR52E5, OR52P1, ORC3, P2RX3, PARP15, PCDHA6, PCDHGA12, PDS5A, PENK, PGLYRP2, PHF24, PLA2G2A, PRDM1, PRPF8, PRR35,
PSORS1C1, PTP4A1, PTPRG, RAB11FIP3, RASA1, RAVER2, RFX3, RGS12, RHEX, RSAD2, RSPO1, S100A14, SCIN, SERPINA11, SERPINE1, SETSIP, SFTPB, SIDT1, SLC12A3, SLC16A8, SLC1A7, SLC22A9, SLC26A4, SLC2A9, SLC36A3,
SLC5A11, SLC7A2, SLC9B1, SLITRK1, SOAT1, SOAT2, SOS1, SOX18, SPACA5, SPATA46, SPIDR, SRRM4, STMN3, SYNRG, TANC1, TBC1D4, TDRD1, TDRD6, TERB1, TEX26, TEX38, TFAP2A, TFF2, TIMM23B, TLDC2,
TM9SF4, TMEM132D, TMEM139, TMEM212, TMT1B, TNFRSF10B, TNFRSF1A, TNFSF15, TNFSF4, TNNI1, TOX2, TRIM29, TRIM50, TRIM54, TRMT2A, TTC17, TTLL10, TUBA3D, UCN, UPK3B, USHBP1, USP20, USP43, USP45, VWA8,
WAPL, WFDC8, XPR1, YPEL4, ZCWPW2, ZNF593OS, ZNF726, ZNF888, ZSCAN29

Silenced gene: RAB18
